# Increased sensitivity to drug in LNCAP-C4-2B, Olaparib 5.0 µM

Organism: Homo sapiens
Source: BioGRID ORCS
Library: Liu Human CRISPR Knockout Library (CRISPRn H1 H2, H1/H2) (CRISPRn, knockout, Cas9)
Format: Pool, negative selection
Genes scored: 242
Analysis: MaGeckFlute
Study: Tsujino T (2023), PMID 36650183

KO of the hit genes results in increased sensitivity to Olaparib

Hits (242):
ITPA, FANCI, XRCC1, RAD54L, RIF1, CHD1L, WDR76, HEXIM1, FANCM, FANCL, FBXO11, UBR2, RFWD3, PPM1G, FANCF, MCM6, APEX2, SLF1, FANCD2, TCAF1, FANCG, RARS1, FBXW11, PRPF38A, BRD2,
RFX7, BRCA1, SMC3, MMS22L, MEMO1, NAPA, RFC1, PDE4DIP, MCM5, PEX12, SPIDR, SWI5, ZC3H7A, MNT, HELLS, SRRM1, SSU72, STRA13, PNN, ABCC4, CRNKL1, DKC1, INTS1, CS, ANAPC1,
THOC2, SRSF9, GATAD2A, WDR26, ZNF629, SRP54, MUS81, PPP4C, RNF146, DNAJC9, ZMYM4, FANCE, CDK10, PURA, UBA1, FANCB, CWC27, LIG1, USP37, ASB4, ATMIN, CPEB4, GTF3C4, YPEL5, CHAMP1,
POLR1C, ABHD16A, CCS, GATA2, POLB, TRAPPC13, UBE2T, RAD51B, SLX4, PEX26, PDCD6, TONSL, TMEM94, IL1RAPL2, POLQ, DCAF8, PHF2, POMP, ESCO2, POLH, HNRNPA2B1, PAQR3, TDP1, NAA25, B3GALT2,
ARRDC3, NCMAP, POLR2J2, USP34, SMARCAL1, NBPF7P, NRF1, STYXL1, STYXL2, PRPF18, SCGN, PRMT7, DUSP12, ARIH2, ATG12, MCM4, HHLA2, AGTRAP, MXD4, STAG2, SLC39A5, NSMCE3, GABRA2, PLXNA4, SRRT,
LARP7, RNASEH2A, SLC60A2, HEXIM2, ZNF528, EIF4B, OVGP1, STAG1, OSBPL11, TECRL, NTNG1, ZBTB1, NONO, ACLY, ANP32B, MTF2, PRP4K, ZRANB1, IDE, ECPAS, SCN2A, UBQLN4, CCDC181, AIF1, OR2Z1,
RPL7, PRIMPOL, ZNF133, RBM28, RAD1, LRRC71, NAMPT, NSD1, HPGDS, HTR3D, EXOSC9, ARMC5, PARK7, F5, ANKRA2, KYNU, POLE4, RBM22, CDK12, CIAO2B, SPDYE6, FIP1L1, PCGF3, RAB1A, NBPF1,
KATNAL2, OXCT1, DCP1B, DZIP3, LYRM1, CTDNEP1, TRERF1, CDT1, PSMC3IP, MCM3, RIBC1, ANAPC10, CALR3, NARS1, WSB2, FIS1, SPATA31A5, SH3D19, SMCO2, ZFHX3, IGBP1, DCTD, TRAPPC8, HTR3C, CDCA2,
L3MBTL4, WAPL, ABCD3, CCDC34, H1-4, AIG1, OR4D2, GINS1, LCA5, RMI1, YAE1, CCDC71L, CASQ1, RPL37A, NDUFS8, PPCS, AIMP1, ARHGAP11A, AMDHD2, GPX8, MTBP, TSR3, OR7C1, DCAF6, SENP5,
ZNF300, SNAPC1, NDUFAF4, NUBPL, RFC4, XPO5, VPS36, MYB, NSMCE4A, OR2A1, CAV1, ZNF343, ZNF599, AGMO, GGPS1, YIPF4, DDX39B

Cells: LNCAP-C4-2B (Prostate Cancer Cell Line)
Setup: Drug Exposure, 28 Days, Olaparib 5.0 µM
Phenotype: response to chemicals
